Gene set: CPC011 VCAP 6H-megestrol acetate-10.0
Species: Homo sapiens
Database: Enrichr library LINCS L1000 Chem Pert
Set type: genes differentially expressed after treatment with a drug or compound
Resource: https://clue.io/

Up-regulated or higher (35):
ABI2, ABL1, ADH5, AMDHD2, ANKRA2, APBB2, ARF4, ARFIP1, ARHGAP25, ARHGAP28, ARID5B, ATP11B, ATP2B1, BATF, BTD, CA12, CFAP45, CLEC16A, DDIT4, DSG2, EHD2, EPS15, GATA3, ISOC1, LGI1,
NAXD, NFIB, OXA1L, PUS7L, RAB11B, SORBS3, ZNF586, ZNF91, ZWILCH, ZWINT

Down-regulated or lower (18):
- PLCB3 (phospholipase C beta 3)
- AURKA (aurora kinase A)
- AKT1 (AKT serine/threonine kinase 1)
- ITIH3 (inter-alpha-trypsin inhibitor heavy chain 3)
- NPR2 (natriuretic peptide receptor 2)
- PLEKHH3 (pleckstrin homology, MyTH4 and FERM domain containing H3)
- CD80 (CD80 molecule)
- NOC2L (NOC2 like nucleolar associated transcriptional repressor)
- GYG2 (glycogenin 2)
- HTR3A (5-hydroxytryptamine receptor 3A)
- CTRB2 (chymotrypsinogen B2)
- SMNDC1 (survival motor neuron domain containing 1)
- PSMG1 (proteasome assembly chaperone 1)
- ACTL6B (actin like 6B)
- COCH (cochlin)
- NPR3 (natriuretic peptide receptor 3)
- GYS1 (glycogen synthase 1)
- PATJ (PATJ crumbs cell polarity complex component)
